Organism: Homo sapiens
Source: Enrichr library Disease Perturbations from GEO
Set type: genes differentially expressed in disease samples or models against controls
Resource: http://www.ncbi.nlm.nih.gov/geo/

Up-regulated or higher (382):
A2M, ACYP2, ADGRE5, ADGRF5, ADGRL2, ADGRL4, ADH1B, ADIRF, AGR2, AGTR1, AIDA, AJAP1, ANKRD11, ANXA1, APOD, APOL3, ARHGAP25, ARHGAP28, ARHGAP45, ARHGDIB, ARHGEF6, ARPC1B, ASF1A, B3GALNT1, BACE2,
BGLAP, BMPR2, BOLA1, BTBD3, BTG1, BTN3A2, BTN3A3, C1orf54, C1QA, C1QB, C7, CASP1, CAVIN2, CBR3, CCDC47, CCDC69, CD163, CD302, CD34, CD52, CD53, CD58, CD69, CD93, CD99,
CDA, CDH13, CDH5, CDO1, CETP, CHRDL1, CHST12, CITED2, CKS2, CLEC1A, CLEC2B, CLEC3B, CLIC2, CLIC3, CLK1, CNIH4, COL15A1, COL1A2, COL4A1, COL6A3, COQ2, CORO1A, COX7A1, CRHBP, CRIP1,
CSGALNACT1, CTNNAL1, CTSS, CX3CR1, CXCL10, CXCL9, CXCR4, CYP4B1, CYP51A1, DCHS1, DDB2, DDIT4, DDX39A, DDX3Y, DEFA3, DENND2D, DEPP1, DERL1, DHRS7B, DKFZP564C152, DKK3, DNAJC1, DNAJC15, DNAJC17, DNASE1,
DNMT1, DPEP2, DTWD1, DUSP11, DUSP12, DUSP7, DYSF, ECT2, EDNRB, EED, EFNB2, EHD3, EIF1AY, EMCN, EML1, EMP2, ENC1, ENPP2, EOGT, EPB41L2, ESM1, EVA1B, EVI2B, EXOSC8, F8,
FABP4, FABP5, FAIM, FBXO3, FCER1G, FCN1, FGL2, FGR, FILIP1L, FIP1L1, FLI1, FMO3, FN1, FNIP1, FRZB, FXYD6, GAS2, GATA3, GBP1, GBP2, GFOD1, GIMAP4, GIMAP6, GJA4, GMFG,
GNAI1, GNG11, GNLY, GOLT1B, GPC5, GPM6B, GZMA, GZMB, GZMH, HBA1, HBB, HCK, HCLS1, HCP5, HEPH, HEY1, HHEX, HIKESHI, HLA-DMA, HLA-DMB, HLA-DPB1, HLA-DQA1, HLA-DQB1, HLA-DRA, HLX,
HOPX, HTR2B, HYAL2, ICAM2, ID2, ID3, IDO1, IER5, IFI16, IFI27, IGFBP5, IL10RB, IL13RA2, IL15RA, IL18R1, INPP4B, IRF1, ISG20, ITGA1, ITGA8, ITGB2, ITM2A, JADE3, JAM2, JCAD,
KANK3, KCNE4, KCNN2, KDR, KLF13, KLRB1, KLRF1, LCP2, LIFR, LIMCH1, LIN37, LOC100133583, LPAR6, LSM8, LUM, LXN, LY75, LY96, LYN, LYZ, MAGOH, MAP3K6, MAP4K4, MARCHF2, MATK,
MATN2, MEIS2, MFSD6, MGP, MMRN2, MRC1, MRPL23, MS4A4A, MSLN, MYCT1, MYOZ2, NDC80, NETO2, NHERF2, NKG7, NME3, NMI, NPDC1, NPTX2, NPY1R, NRBF2, NRN1, NT5DC2, NTAN1, NUBPL,
NUCB2, NXF3, OLR1, ORMDL2, OSGEP, PCDH12, PCSK5, PCYOX1, PDE2A, PDGFD, PDIA5, PECAM1, PHLDA2, PIEZO2, PIGH, PIR, PLA1A, PLA2G4A, PLAC8, PLEKHO1, PLK2, PLPP3, POMZP3, PON3, POSTN,
PPARG, PPBP, PPM1D, PPM1F, PPP2R5E, PRF1, PROCR, PSMA7, PSMB10, PSMB8, PSMB9, PTPRB, PTPRC, PTPRG, PYCARD, QTRT2, RACGAP1, RAI2, RAMP2, RAPGEF4, RAPGEF5, RASIP1, RASSF2, RBM3, RCAN2,
RCBTB1, RERGL, RESF1, RFXANK, RGCC, RNF170, RPAP3, RPL23AP7, RPS4Y1, RTN2, S100A4, S1PR1, SAC3D1, SBSPON, SCGB1D2, SEC14L1, SEPTIN4, SERPINC1, SH2B3, SLC14A1, SLC35G2, SLCO2A1, SLCO3A1, SMARCA5, SMURF2,
SNAI2, SNAP29, SOAT1, SOSTDC1, SOX17, SOX18, SP140L, SPECC1L, SRGN, SRPX, STK26, SULT1A1, SYT11, TAF11, TAF1A, TAGLN, TAP1, TAPBPL, TCF4, TFPI2, TGFBR2, TIAM1, TIE1, TIGAR, TIMP4,
TLE2, TM4SF1, TMEM140, TMEM165, TMEM185B, TMEM204, TMEM243, TMEM47, TMSB15A, TNFRSF1B, TPM4, TPRKB, TPST2, TRIM22, TRIOBP, TRPV2, TSPAN13, TSPAN4, TSPAN7, TUBB2B, TYROBP, WARS1, WFDC1, ZBED8, ZBTB16,
ZCCHC10, ZNF184, ZNF281, ZNF302, ZNF304, ZNRD2, ZP3

Down-regulated or lower (218):
ASS1, CAMK2N1, GPC3, RGS2, CFI, PCK1, KHK, COBL, LRRC19, BHLHE40, TSPAN1, GGH, SDC1, MT1E, UPB1, MYLK3, THY1, STK32B, SOBP, CCL20, RIDA, CCN1, ACADL, MT1H, CCL2,
COLEC12, IGF1, SLC7A7, GLB1L2, XPNPEP2, TGIF1, UGT1A10, ARHGAP24, JUN, ACSF2, BHMT, LOC100505584, ACAT1, ARSL, TRIB1, CYP27B1, ALDH8A1, ALB, CDH2, ELF3, TRHDE, RALYL, SLC13A3, NPL, RNF128,
DDAH1, CXCL1, CDH16, IER3, STC1, SLC4A1, EGLN3, GC, PPARGC1A, AFM, GPX2, FABP1, FBP1, COL4A5, MT2A, SLC22A8, XIST, ANK2, CYP4A22, SNHG14, ADGRG6, ECHDC3, RENBP, HAO2, CORO2B,
JUNB, IGHG2, C3, BBOX1, ESRRG, HMGCS2, GSTM2, ALPL, SST, CLDN10, ACSM2A, TMEM176A, MMP7, EGFL6, GREB1L, C2, KMO, MACROD1, SLC34A1, BTG2, SLC5A2, SLC27A2, LAMP3, MAFF, NR1H4,
ALDH4A1, HMOX1, C4A, OSBPL8, F2RL1, SLC47A1, NOTCH2NLA, BCAM, PLG, PIPOX, SLC7A9, NR4A2, CRYL1, BHMT2, HPD, EMX2, SDC4, HABP2, GIPC2, STAC, MT1X, PDZK1, SYNDIG1, GBA3, TMT1A,
SOX9, GDF15, NAT8B, CYP4A11, SLC24A3, RBM47, EGR1, PLS1, MYC, ANPEP, CTSH, PLCG2, SIK1, EGR2, FOS, PLEKHB1, CXCL14, CYP2B6, UGT1A4, LACTB2, DPYS, SLC17A3, LGALS2, MSRA, ATF3,
OGDHL, COLEC11, S100A12, IER2, ARHGAP5, CHL1, DSP, PTER, CISH, GSTM1, ST6GALNAC2, SLC2A2, IGLV1-44, VCAM1, EPHX1, EGR3, DNAJC12, FTCD, FOSB, PEX6, MT1F, SH3YL1, RIPK4, CTXND1, PROM1,
PBLD, B3GALT2, AOC1, ITIH2, G6PC1, LAMP5, MT1G, GLYAT, HSD11B2, S100A1, CPNE6, PCDHGA9, FMO1, CRYAA, IGK, MYO5C, IMPA2, ADA2, PAH, NUAK2, GK3, ZFP36, TMEM176B, APOM, PLPPR1,
SH3GL2, CXCL2, TCF7L1, GATM, PRODH2, ACY1, SLC28A1, TRMT2B, MT1HL1, S100A9, ITIH5, ARID5B, ALDH6A1, SLC10A2, SLC29A1, SLC39A4, PTPRO, CEBPD

Gene set: nephrosclerosis DOID-11664 human GSE20602 sample 905
Study: GSE20602
